CPC002 HA1E 24H-benzamil hydrochloride-10.0
Homo sapiens, Enrichr library LINCS L1000 Chem Pert

Set type: genes differentially expressed after treatment with a drug or compound
Resource: https://clue.io/

Up-regulated or higher (78):
ACD, ANAPC5, APOOL, ATP6V0A2, ATP6V0C, BAG3, BRD3OS, CALCRL, CARHSP1, CBLB, CCDC30, CCL2, CDC42EP1, CEP104, CHCHD7, CLN8, CMAS, COPS7B, COPS8, CPD, CPOX, CTNNAL1, CUL4B, CYP2A7P1, CYP2E1,
DCAF11, DLD, DYNC1LI2, EXT1, FZR1, GATA1, GPRASP3, HACL2, HSPG2, HUNK, HUS1, IGF1R, IMPG1, INPP5B, IQGAP1, IREB2, IRS4, ITGA4, ITGB1BP1, ITIH4, ITPR1, KDM4A, KRT31, LDLRAP1, LRP3,
MAPRE3, MCTP1, MLEC, MSX1, MTCL1, NPHS2, NR3C1, PCLAF, PCNA, PDE4DIP, PEBP1, PGAM1, POLR1HASP, PPIC, PPP1R7, PRAF2, TACR1, TAPBPL, THAP9, TJAP1, TMPRSS3, WSB1, YME1L1, ZNF10, ZNF839,
ZNF84, ZNRF4, ZP2

Down-regulated or lower (39):
- ABCA5 (ATP binding cassette subfamily A member 5)
- ABCA6 (ATP binding cassette subfamily A member 6)
- ADCY2 (adenylate cyclase 2)
- ADRB2 (adrenoceptor beta 2)
- ALDOB (aldolase, fructose-bisphosphate B)
- ALOX5AP (arachidonate 5-lipoxygenase activating protein)
- ALPK3 (alpha kinase 3)
- AP3S2 (adaptor related protein complex 3 subunit sigma 2)
- ARPC2 (actin related protein 2/3 complex subunit 2)
- ASAP3 (ArfGAP with SH3 domain, ankyrin repeat and PH domain 3)
- ASS1 (argininosuccinate synthase 1)
- ATP2B1 (ATPase plasma membrane Ca2+ transporting 1)
- ATXN7L1 (ataxin 7 like 1)
- B9D2 (B9 domain containing 2)
- BCR (BCR activator of RhoGEF and GTPase)
- BNC1 (basonuclin zinc finger protein 1)
- BUB1 (BUB1 mitotic checkpoint serine/threonine kinase)
- CASP2 (caspase 2)
- CCHCR1 (coiled-coil alpha-helical rod protein 1)
- CLDN7 (claudin 7)
- CORIN (corin, serine peptidase)
- CSTF1 (cleavage stimulation factor subunit 1)
- DLEC1 (DLEC1 cilia and flagella associated protein)
- DSG2 (desmoglein 2)
- EHMT1 (euchromatic histone lysine methyltransferase 1)
- ESR1 (estrogen receptor 1)
- GOLGB1 (golgin B1)
- H2AC11 (H2A clustered histone 11)
- HSD17B12 (hydroxysteroid 17-beta dehydrogenase 12)
- HYOU1 (hypoxia up-regulated 1)
- IL17RC (interleukin 17 receptor C)
- KLHL21 (kelch like family member 21)
- PPIG (peptidylprolyl isomerase G)
- PRB1 (proline rich protein BstNI subfamily 1)
- PRKAR1B (protein kinase cAMP-dependent type I regulatory subunit beta)
- RASGRF1 (Ras protein specific guanine nucleotide releasing factor 1)
- RFNG (RFNG O-fucosylpeptide 3-beta-N-acetylglucosaminyltransferase)
- TMEM267 (transmembrane protein 267)
- VPS26C (VPS26 endosomal protein sorting factor C)
